Organism: Homo sapiens
Source: Enrichr library Sciplex Drug Perturbation Signatures 2025
Set type: genes differentially expressed after treatment with a drug or compound
Resource: https://jaspar.elixir.no/

Up-regulated or higher (498):
AAGAB, AARS1, ABAT, ABCF2, ACOT7, ACTL6A, ADAM17, ADCY9, AGAP1, AGGF1, AGPAT3, AGRN, AHCYL2, AHI1, AHNAK, AK3, AKAP11, AKAP13, AKAP8L, ALCAM, AMZ1, ANAPC7, ANK3, ANKRD13D, ANKRD17,
ANKRD50, ANKS1B, ANO6, ANP32B, AP1S1, ARFGEF1, ARHGAP12, ARHGAP21, ARHGAP5, ARID5B, ARL6IP5, ARMCX5-GPRASP2, ARRB1, ASTN2, ATG7, ATOSA, ATP1A4, ATP1B1, ATP2A3, ATRX, ATXN7, AUP1, AZIN2, BAZ1A, BAZ1B,
BAZ2B, BBS4, BCAR3, BCAS3, BCAS4, BIRC6, BLM, BRAF, BRCA2, BRD2, BRD4, CA4, CADPS2, CAMK2D, CAMK2G, CAMKMT, CAMSAP2, CAPN8, CBX5, CC2D1A, CCAR1, CCDC47, CCDC83, CCDC88C, CCND1,
CCT3, CCT4, CD151, CDV3, CENPP, CEP128, CEP350, CERS2, CFAP161, CHFR, CKAP4, CNBP, CNKSR3, CNOT4, COA1, CPAP, CREBBP, CRYBG1, CS, CTCF, CTNNA1, CTSD, CUEDC1, CUX1, CYB561,
DCAF6, DCAF7, DCPH1, DCTN1, DCTN2, DDB2, DDX27, DDX46, DDX56, DDX6, DHCR7, DHTKD1, DIAPH1, DIAPH3, DIDO1, DIP2A, DIS3L, DLC1, DLGAP3, DMWD, DNAJA1, DNAJB14, DNAJC5, DNMBP, DOCK6,
DOP1A, DPF2, DPM1, DRAM1, DTNA, DYM, EEA1, EGFL7, EIF2AK1, EIF4G3, ELOVL2, ELP2, ENTR1, EPB41L2, ERBB4, ERLEC1, ERMP1, ESPL1, ESR1, EXT1, FAF2, FAM107B, FAM120A, FBH1, FBP1,
FBXO34, FDPS, FGF12, FHIT, FLNA, FOXRED2, FRMD3, FRYL, FTSJ3, FUT8, GALNT6, GAN, GART, GATA3, GATAD2B, GDE1, GIGYF2, GINM1, GIPC1, GLCCI1, GNA12, GNAS, GNGT1, GOLGA2, GOLGB1,
GOLM2, GPATCH4, GPC6, GREB1L, GRHL2, GRN, GSPT1, GTF2F2, GTF2I, H2BC5, HACD3, HDGF, HECTD1, HECTD4, HERC1, HIRA, HMGB1, HNRNPA2B1, HNRNPF, HNRNPUL1, HOMER2, HOOK2, HS6ST3, HSP90AA1, HSP90AB1,
HSPH1, HUWE1, IGFBP5, INPP4B, IRAK1, ITFG2, ITGB5, KDM4B, KIAA1328, KIAA1958, KIF13A, KIF14, KMT2A, KPNA2, KPNB1, KRT18, KRT8, KTN1, KYAT3, LDLRAD4, LEMD2, LGALS12, LGALS3BP, LLGL2, LONP2,
LPP, LRRC58, LUC7L3, LURAP1L, MACO1, MACROD2, MAN1B1, MAP3K1, MAP3K2, MAP3K3, MARK2, MAZ, MBNL1, MCPH1, MECOM, MED13, MESD, MIS18BP1, MKI67, MLLT3, MMS22L, MRNIP, MRPL4, MRPS21, MRTFB,
MSI2, MUC16, MYCBP2, MYL6, MYO19, MYO1B, MZT2B, N4BP2L2, NAPEPLD, NAV1, NCKAP5, NCKAP5L, NCOA2, NCOR1, NDUFV3, NFAT5, NHSL1, NINJ1, NOL11, NPLOC4, NRG3, NUCKS1, OGDH, OPHN1, PABPC1,
PACS1, PATJ, PCBD1, PCLAF, PCNX1, PCNX2, PCYOX1, PDCD10, PDE6D, PDE8A, PDPK1, PDS5B, PDZD8, PDZRN3, PGP, PGPEP1, PHACTR2, PHACTR4, PICALM, PIGL, PIK3C2A, PIK3CA, PKM, PLCXD3, PLD3,
PLXDC2, PMEPA1, PNPLA8, POLK, POLR2B, POTEF, PPCDC, PPIL4, PPM1D, PPP1R12B, PPP1R21, PPP2R5E, PPRC1, PRDX1, PRKAG1, PRKCA, PRKDC, PROC, PRP4K, PRPF38B, PRRC2A, PRRC2C, PRSS23, PRXL2A, PSMA4,
PSMD6, PSME3IP1, PTGES2, PTK2, PTPRK, PUF60, PUM1, PWWP2A, QPCTL, R3HDM2, RAB11FIP1, RAB11FIP3, RAB33B, RAB3GAP1, RABGAP1, RAD23B, RAD51B, RAD9A, RALGAPA1, RANBP10, RAPGEF1, RAPH1, RB1CC1, RBFOX2, RBM4,
RBM6, RECQL, RETREG3, RGS6, RHOBTB3, RNF115, RNGTT, RORA, RPS6KB1, RSBN1, RSF1, SBF2, SCAF8, SCAMP4, SCD, SCUBE2, SDC1, SEMA5A, SENP5, SERF2, SERINC1, SETD2, SETD5, SF3B2, SFTPA2,
SGMS1, SH3GLB2, SIDT1, SIPA1L1, SKAP2, SLC1A5, SLC25A29, SLC27A4, SLC35E1, SLC38A2, SLC6A4, SMAD5, SMARCA4, SMARCC1, SMC4, SMYD3, SNF8, SNX27, SORCS1, SOX4, SPATS2, SPG7, SPINT1, SPINT2, SPNS1,
SPTBN1, SPTSSB, SQLE, SREBF2, SRGAP1, SRP54, SRPK2, STARD13, STRN, STRN3, SUGP2, SULF2, SUPT20H, SUSD6, SVIL, SYT10, SYT12, SYT7, SZRD1, TAF3, TANC2, TASP1, TBC1D5, TBC1D9, TBL1XR1,
TBX2, TCFL5, TDP1, TECR, TEX2, TGOLN2, THEM6, THOC2, THSD4, TIAM1, TIMELESS, TLE5, TM9SF4, TMBIM6, TMCC1, TMEM184A, TMEM184B, TNFRSF12A, TNRC18, TOP2A, TOPORS, TPD52L1, TPST1, TRAFD1, TRIM28,
TRIM33, TRIO, TSC22D2, TSLIG1, TTC13, TTC3, TTLL10, TUBA1B, TUBA1C, TUBB, TUBD1, TUBGCP5, TUFM, TULP4, UBA6, UBE3D, UBL4A, UBR3, UBTF, UGDH, UPF1, USP34, USP42, VCP, VEGFB,
VEZF1, VPS35, VPS72, WDFY1, WDFY3, WDR33, WDR45, WWOX, XBP1, XIAP, XPR1, YIPF4, YWHAB, ZBTB38, ZC3H13, ZC3H3, ZDHHC16, ZNF106, ZNF236, ZNF609, ZNF652, ZNF83, ZNFX1

Down-regulated or lower (500):
PIP4K2A, CTNNB1, AGR2, UBE2K, TNRC6B, TUFT1, HAT1, CYRIB, TMEM178B, SHLD2, KYNU, MYO1E, RERG, TFF3, RYBP, BCAS1, KRT19, EIF2S1, MNAT1, B4GALT1, DLG5, TRA2A, MGMT, SNX6, RPL18,
USP9X, ECPAS, SLC7A2, SLC24A3, RPL7A, EMP2, PRKCH, PRR12, BCL2, ACLY, STAU1, SEC11A, SLC38A1, AREG, ITPRID2, MICU1, RPL38, NR2F2, MBTD1, GPBP1, SECISBP2, RTN4, KMT2C, ABHD11, ITGB4,
SACK1B, SERINC5, LDLR, RBL1, CACNA1D, NHS, DPH6, USO1, MICU2, PTCD3, RPS10, EPHA4, LMNA, LMBR1, COL18A1, PTGES3, DSTN, ROCK2, TMSB10, PPP3CB, SPTLC2, PDE7A, PCED1B, ATP8B1, RPL11,
TET2, HIVEP1, RNF149, RPLP1, NFATC2, RAI1, SLC38A12, RPS3, CYTH1, HEATR5B, PLEKHA7, STAT1, PTPRJ, NSD1, SMC6, NAALADL2, ABHD12, SEMA3B, GNA14, CHD6, PITPNC1, FOXO3, FKTN, FGF13, RAB22A,
RANBP17, KAT6B, LARP4B, NFX1, RPL35A, HIVEP3, RPS5, RAB6A, PRKCE, CAPZB, TMEM120B, TMEM64, OTUD7B, GLG1, JARID2, ACSL3, HSPB1, TPM4, RPL34, ARMC9, CHD3, TPM1, PFDN4, SLX4IP, ATP6V0A2,
NRP1, TANC1, HEATR6, GNAQ, RPLP0, AK7, RPS9, APRT, BTN3A3, FNDC3B, IP6K2, VTA1, ATAD2, BSG, RPL37, ACBD6, HDAC2, RPS17, PDS5A, RPL12, CCDC125, MGAT5, SEPTIN6, MRPL13, PBX3,
HDLBP, ADCY1, BCL9L, SSR4, EPS15, SHISA9, RPL35, RPS18, MED12, HIF1A, TJP1, NOS1AP, RAB21, LRIF1, TLK1, MYO5A, ARHGEF11, PPDPF, PHYKPL, THOC7, RNF4, ATF5, LITAF, RPS21, TRIM25,
RPS7, LASP1, MON2, NECAB1, CERS6, TMEM245, TFF1, CNOT11, CDC42SE2, JMJD1C, IFI6, PDXK, SHANK2, VEZT, TTC19, MORC3, SAE1, RPS20, EVL, PLXNA4, SON, PKP4, CNPY2, GLYR1, CAMK1D,
RPS11, ELOF1, H3-3B, GAPDH, RPL15, CNOT6, DCAF10, VASP, PITPNB, FAM174B, DST, RPL27A, RALY, UBE2E2, UBE2E3, GLRA3, CYBA, HMCN1, MCCC1, PSPC1, TSEN2, BICD1, PPP4R3B, MINDY3, ERBB3,
TAC4, NLN, DOCK7, ADGRG6, FANCI, WEE1, AGO3, EEIG2, XRCC5, CYP20A1, STK39, PIK3R1, FZR1, ZNRF1, MDGA2, NAP1L1, PAWR, PRDM4, PLEC, TSC22D1, USP32, TM7SF2, SETD7, PPFIBP1, CMIP,
PLEKHA5, SOS1, RPS27, ATP11C, RPS24, ARL15, ICA1, BASP1, LGALS3, NUMB, RAB31, NUDC, USP3, RNF130, RNF34, RARS1, RPS12, ANAPC5, ESYT2, TOP2B, SPAG9, DNAAF9, EIF4B, PRLR, NRIP1,
FBXO11, RPL31, ANAPC16, PGR, SNTB2, KLHDC10, TENM3, NUCB2, CHEK2, CLTC, RPL10A, COX8A, ADIPOR2, SLC25A12, MYOF, TMOD3, APPBP2, PSME1, AIG1, EVI5, VKORC1L1, ASH1L, RPL28, MYH9, UTRN,
KMT5B, ARSG, MSH3, SKA2, IDH2, RUFY2, COX6C, MLLT10, RPL30, TLE1, SLC39A6, SEMA3C, CD9, DCTN5, PAN3, RPL7, HLTF, LRP8, TRIQK, POLE2, E2F6, PREX1, PPL, SLC4A10, CPT1A,
TP53, MDK, ATP5F1E, CD81, TXN2, TRIM37, IGF1R, PTPRG, DCAKD, MAST4, MGA, CNOT10, STK24, AK1, CDC14A, KBTBD2, SETX, EPB41L5, SNX24, TPD52, TEAD1, SLTM, EDF1, CD59, RPL13A,
XRN1, LCOR, CHCHD2, MUC1, APBB2, VAPB, GNB1, ROCK1, SRRM1, RBM3, SPATA7, HS3ST3A1, ARPC2, GFRA1, RBM47, CELF1, BRIP1, KDM7A, CALCR, CEMIP2, TPM3, NPM1, ABR, ZMYM2, GFPT1,
RPS8, SYNCRIP, STAG2, SP3, PRPF40A, RPS16, RPRD1A, PITRM1, YWHAZ, HIPK2, ABHD2, ABL1, SP100, TPT1, RAB10, SND1, PRICKLE2, CNOT2, MREG, RPS23, ALDH7A1, WWC1, PPP2R5C, MED13L, SLC9A8,
RPS4X, HNRNPA1, NCOA3, RREB1, EEF2K, ZNRF2, TRPM7, NPDC1, TMEM164, MARK3, ELOVL6, RPSA, AVL9, RPS14, YWHAG, NIPAL2, KATNIP, DSPP, RPL29, NRCAM, TMSB4X, ELAPOR1, USP8, BMP7, NHERF1,
GAPVD1, IRS1, GSE1, TAOK1, MARCHF7, PRKAR2A, UBE2O, ARHGAP32, FBXL17, ATXN7L1, LRP1B, LYPD6B, PUM2, EDRF1, MYO10, BRK1, RPL4, LARS1, LRRFIP1, RPL32, WRN, MAP3K5, FOXP1, DSCAM, RPL27,
PARK7, BPTF, NSMCE2, ZFAND3, PHPT1, RPL37A, RPS29, TBC1D30, DGCR2, MMS19, MYO16, EIF5, VCL, LONRF2, RALA, FCHSD2, UBE2E1, CUL1, ZNF217, RPS19, SLC25A24, MYO9A, PARD6B, ESYT1, SYTL2,
MCU, ATP9A, SGCG, RXRA, IBTK, UGGT1, CADM1, ATP6AP1, PIEZO1, TFDP2, FNBP4, RNF13, PTPN13, GNPDA1, RBM33, MACC1, FOXJ3, MED28, HIBADH, RPS2, SLMAP, TASOR2, SORT1, NDUFB10, NCS1

Gene list: MCF7 SORAFENIB TOSYLATE 1ΜM 24H
